Gene set: NEK4 knockdown 96h A375
Species: Homo sapiens
Database: Enrichr library L1000 Kinase and GPCR Perturbations
Set type: genes differentially expressed after knockdown, knockout, mutation or overexpression of the named gene
Resource: https://clue.io/

Up-regulated or higher (300):
CSNK1G1 IL1A LEMD3 DALRD3 APAF1 KCNH6 GRIA4 USP29 NPVF ADAMTS6 SIK2 OR2F1 KCNA10 RANBP3 CNR1 PCDHB8 SAA3P SEMA4F ZMYM6 SPAG7 TMEM143 SDK2 BMP5 DHRS7 KCNK10
WNT8B SARDH OGG1 GP5 RRH PDX1 FAM90A1 PIN1P1 RPS15 LCMT2 HCG4B PDZD7 LOC100093698 DOP1A LINC02249 LOC79999 CHD1L KRTAP2-4 GABARAPL3 TAS2R14 ABCB9 PCDHA2 NPY4R GNAT1 B3GNT4
PCDHA6 NTNG1 MKRN7P GRIP1 HERC2P3 L3MBTL1 COPA TRPA1 LGALS13 HRH2 MKRN3 ROBO3 MARK3 ZNF839 YY1 SSH3 KMT2D TMEM8B CRIP1 CELF3 OR3A3 GNAT2 RIN1 HOXD9 CHAT
DCC GRIK1 DIAPH2-AS1 APC IGSF9B CRHR1 WRNIP1 ZNF221 ACHE NYX PRO2012 RIC3 MADD MED14 OPRD1 PROC GNB5 SNAI1 SAMD14 PPBPP2 PLA2G2E P2RX3 ADGRD2 NEU2 HNF1A
SLC2A4 GADD45GIP1 OR10H2 PRKACG NPEPL1 ZDHHC17 VWA7 TBX4 NOS1 GOLGA8G RIOX1 NCOA3 EPHA5 LIM2 EPM2A MC1R USP49 TMPRSS5 NPFF NEUROG3 TP53BP1 ADRB3 SLC19A4P ERC1 FCGR1A
GDF11 ADAM20 CEP135 LOC100131532 RPS3 CDC42EP2 MAP3K7 S100A5 RNLS ADCY9 RPS14 HTR7 EXOC6B ABCC5 NIPAL3 PVT1 CHRNA10 FSHB METTL8 H4C6 CCDC28B CCDC82 MAPK4 GPR176 GJA9
ZNF205-AS1 CYP2U1 MGAT2 OR7A17 CNOT4 EFNA2 SLC34A1 PCDHGA11 HNRNPUL2 H3C12 MTUS2 SFRP5 NR5A1 B3GALT5 OR1D2 FUT5 KIR2DS4 C3orf36 PAPPA2 DLX4 C13ORF41 GLRA1 RAP1GAP ZBTB33 PCDHA10
PRX CACNA1B TREH TTPAL RIMS1 ZNF154 GRM8 MUC1 IL36R HGC6.3 EPO CRYBA2 KIAA1614 OBSL1 RPL7A ACOXL LOC100287483 KRTAP5-9 GRAP MEF2D F2RL3 GFM1 MSI1 CLEC4M NDST2
MAP2K5 FARSA FRMD4B FLJ20712 AFG2B OR11A1 RPS13 LOC729164 INSRR NPY2R EIF2B4 NEK1 SCN4A LOC282997 RPL18 GMIP FGFR4 LPCAT3 RECQL5 MTMR8 GUCY2F POU3F1 RGS9 CDH15 DNAJC4
BRD7P3 GHSR TAS2R10 QPCTL KLF17P1 MEG3 LATS1 LINC00652 A4GNT PDIA2 NUP188 RFX7 MGC2889 CHRNA1 GOSR1 TCL6 IKBKE RPL27 MASP1 XPNPEP2 ANKRD53 CDK13 OR3A1 PLAC1 LINC00472
SLC24A1 PCDH1 C14ORF56 GPR173 SIGLEC8 ETV3 ZIC4 KDM8 USP9X KRTAP1-1 ARVCF ROS1 ZNF224 NR2E3 ROM1 S100A6 CRYGB CCDC71 PRPF40A TRGV5 GJB5 BPESC1 KCNJ9 FOXP3 GRID2
ZNF695 SPIN2A PCDHA3 PRDM10 TAS2R9 CEP41 NIPA2 TACR1 ADARB1 CYP2B6 ASPHD1 PRAMEF12 COLEC10 CYP2C8 OR7A10 EXTL3 H2BC13 THAP4 PAK1 PKDREJ CIB2 AFF2 RAD52 PDE7B NOVA2

Down-regulated or lower (300):
ABCB11, ABCC9, ABHD8, ACKR5, ACRV1, ACSM1, ACTL7B, ADAM18, ADAM5, ADCY10, AGFG2, AGRP, AIRIM, AKAP4, AKAP5, AMBN, AMELX, AMOT, ANKRD36BP2, ANKS1B, AP4S1, AP5S1, ARHGAP26, ARHGAP6, AURKC,
AZGP1P1, BLTP1, BPY2, BTG4, C2orf42, CA5B, CA5BP1, CAMK2A, CATSPERG, CATSPERZ, CBY1, CCDC186, CCDC70, CCR4, CD4, CD86, CDK5R1, CDK7, CDKAL1, CFAP46, CFAP70, CHRD, CHRNA6, CMA1, CNGB3,
COPS2, CPLANE2, CPSF4, CRCP, CRTAP, CRYBA1, CST8, CYLC1, CYLC2, CZIB, DHODH, DLAT, DNAAF8, DNAJC13, DOCK6, DRD3, DTX2P1-UPK3BP1-PMS2P11, DXO, EBNA1BP2, EDA2R, EEF1E1, EFR3B, EMC3, EMILIN2, ENOSF1,
ENOX2, EPPIN, ERCC4, ERN1, EVI5, F2RL2, FAM106A, FAM182B, FBXO40, FCGR2C, FLJ11292, FLJ21369, FLJ22184, FOXE3, GABRB2, GAPDH, GOLGA2P5, GPR32, GRK3, GRM1, GTF2A1, GTF2E2, GUCY1B2, H2AP, H4C13,
HDAC6, HGH1, HIVEP3, HOXA6, HOXB9, HPS1, HSD17B3, HTR5A, HTR7P1, IBSP, IFNB1, IFT122, IGH, IGHG1, IKBKG, IL3, IL4, ILRUN, IRGC, KCNA2, KIT, KLF8, KLHL1, KSR1, LBR,
LBX1, LDHAL6B, LILRA3, LILRA5, LINC00328, LINC00474, LLPH, LOC100130331, LOC100130741, LOC100507164, LOC157562, LOC441601, LOC730227, LOC92249, LONRF3, LPAL2, LRIT1, LRRFIP2, LY6G6E, LYZL6, LZTS1, MAGOH2P, MAP3K3, MARK2, MBD2,
MBNL1, MC2R, MCF2, MED31, MEPE, MIIP, MMP27, MRPL44, MRPS18C, MTHFD2L, MTHFR, MTNR1B, MUSK, NAALAD2, NACA2, NADK, NCR1, NPRL3, NRAP, NRG2, NT5DC3, NUP50, NUP62, OPRK1, OPRM1,
OR10C1, OR7C1, OR7E156P, OSGIN2, PADI4, PAX3, PDHA2, PHACTR4, PHAF1, PHF24, PIDD1, PILRA, PLCH1, PNPLA2, POGLUT1, POLR2H, POLR3F, POU6F2, PPIAL4A, PPP2R3C, PPP2R5A, PREX2, PRKACA, PRKG2, PRKN,
PRM1, PRM2, PRPS1L1, PSORS1C1, PTCD1, PTPN1, PTPN2, RAB7A, RABGGTA, RASSF8, RENBP, RERE, RFWD3, RIN3, RNF10, RPL21, RPL39, RPL3L, RPL41, RPS10, RPS12, RPS24, RPS3A, RPS4Y1, RPSA,
RRP15, RSU1, RUNX2, SCAND2P, SCNN1G, SDAD1, SENP5, SERGEF, SERPINB10, SH3TC2, SIPA1L3, SLC11A1, SLC14A2, SLC19A1, SLC22A11, SLC45A2, SLC9A2, SMG7, SMIM14, SMURF1, SNRNP27, SP2, SPTLC3, SSTR1, STAMBP,
STIM1, STK11, STK3, SUPT5H, SYNGR4, TADA3, TAFAZZIN, TAS2R7, TBL1Y, TBX10, TEF, TEX13A, TEX41, THPO, TIMM8A, TJAP1, TK2, TNFRSF14, TNP1, TNP2, TOP3B, TPM1, TRMU, TRPC3, TRPC7,
TTLL12, TTPA, TTTY14, UBE2D1, UBQLN3, VAPB, VGLL4, VPS11, VPS45, WWP2, XPNPEP3, XPO4, XRCC6, YWHAH-AS1, ZBTB32, ZBTB7A, ZFY, ZNF208, ZNF280B, ZNF3, ZNF385D, ZNF407, ZNF442, ZNF816, ZSCAN2
